Gene set: Rosiglitazone-10 mg/kg in Corn Oil-Rat-Liver-5d
Species: Rattus norvegicus
Database: Enrichr library DrugMatrix
Set type: genes differentially expressed in rat or human cells and tissues after a compound
Resource: https://ntp.niehs.nih.gov/drugmatrix/

Up-regulated or higher (303):
Cxcl1 Clpx Aadac Proc Mrpl27 Asgr1 Gchfr Rapgef4 Prdx4 Comt Cfi Rpsa Rpl23 SULT1C1 Cyp4f6 Cyp2c22 Aifm1 Vrk3 Serpina3n Rdh16 Snrpb Serpina3m Lipc Smim7 Hsd17b6
Tsc22d1 Bcap31 Ugp2 Npm1 Ndufa5 Fetub Ndufv2 Ninj1 Serf2 Csad Nfib Ndufb10 Havcr1 Clu Timm8a1 Fah Smim14 Prdx1 Cd302 Atp5f1d Fabp7 Avpr1a Bmp1 Tram1 Icam1
Pdpk1 Upb1 Il1rap Cib1 Gsr Rps7-ps20 Cdc42 Spp2 Pgam1 Cyp1a2 Desi2 Bud31 Nob1 Masp2 Yipf4 Cyp3a23-3a1 Dusp11 Sdcbp Atp5po Cyp2c11 Depp1 Rps20 Lrp11 Fam162a Mtdh
Rnf130 Plg Enpp3 Echs1 Gadd45gip1 Slc25a3 Crot Pdia5 C5h1orf210 Sod1 Mat1a Fgb Ivd Hand1 Decr1 Calm2 Tmem183a Nnt Acox2 Secisbp2l Clta A2m Zfp36l1 Sec11c Mrpl21
Vdac3 Rdh11 Ethe1 Agt Kynu Maob Ccdc47 Washc3 Stat3 Rbp1 Myd88 Dnaja2 Socs2 Fmo1 Tmed2 Idi1 Sigmar1 Magt1 Apcs Ndfip1 Gch1 Nt5e Aadat Mrpl32 Ephx1
Tmed10 LOC679725 Snrpel1 Rps19 Cox5a Adhfe1 Hmgn1 Ces1c Tspan12 Cela1 Apoc1 Hmgcs1 Gstm1 Gemin6 Manf Cpq Cisd1 Cpn1 Egfr Cert1 Atp5mf Pgk1 Fabp1 Nipsnap3a Timm23
Snx2 Rpl29 Psma4 Otc Tprg1l Mxd4 Ndufb11 Hsd17b10 Cr1l Nptxr Mrpl41 Uqcrh Pgrmc1 Rnls Slco1a1 Nit2 Rps8 Psmb2 LOC685548 Reln Bzw1 Luc7l2 Tmem11 Ebp Gckr
Mrpl53 Pdia3 Ctsc Acp2 Mbl1 Ldhal1 Nme2 Rps5 Pnrc2 Akap4 Fh Lamp2 Rnaset2 Adi1 Gdi2 HSD3B C4bpb Micos10 Dusp7 Nfe2l2 Pold4 Tmed9 Grpel1 Pxmp2 Hacd2
Mrps12 Ssr2 Atp6v1f Tarbp2 Lcat Fmo3 Ybx1 Mrfap1 Mst1 Sparc Atp5pb Hprt1 Paics Tmbim6 Chmp5 Fkbp11 Sec11a Arf5 Atp5mc1 Vtn Cyb5a Gne Cdo1 Slc38a3 Fbxo9
LOC120101643 Apoa1 C1s Atp5f1c Gda F10 Ebpl Slc27a2 As3mt Sult1a1 Cept1 Cth Tm4sf4 Sdf4 Acta2 Ndufa10l1 Cfl1 Pacc1 Exosc4 Mgmt Aox1 Sult1e1 Creg1 Rps11 Itih3
Il6st Dnajc3 Nrep Creld2 RGD1309362 Taldo1 Fahd2a Akr1d1 Rcbtb2 Rpp14 Lamtor2 Ccs Ube2b Sdc2 Aldh6a1 Gjb1 Rps17 Ctsh Sub1 Cyp2c6 Dram2 Slc22a1 Emc3 Ssr3 Ccdc167
Acsl1 Apoa2 Pfkfb1 Omd Orm1 Immt Cops9 Stap2 Selenoi Mgst1 LOC498277 Fbp1 Oaf C4bpa Pdia4 Nlrp6 Cdc50a Psma6 Vkorc1 Ndufs2 Erlec1 Lsr Vegfa Cyp2a2 Retsat Ugt2b15
Sult1c2a Pbld1

Down-regulated or lower (297):
Abcb11, Abcb6, Acaa1b, Acaa2, Acadm, Acadvl, Acox1, Acsl4, Actl6a, Adh1c, Adipor2, Adora3, Adprs, Ahcy, Akr1a1, Akr7a3, Alad, Alas2, Alb, Aldh3a2, Anapc2, Anpep, Apoa5, Apoe, Arap1,
Asic3, Tat, Atp1b1, Atp5f1a, Atp5mc2, Atp5mc3, Azgp1, Baat, Babam2, Banf1, Bkgd, Bri3, Bsg, Btf3, C1qa, C1qb, C1qc, C5l1, C9, Ca3, Canx, Capn15, Cavin3, Ccl6, Cd36,
Cd74, Cdv3l1, Chst10, Clk4, Cmbl, Copa, Cope, Cops4, Cox7b, Cp, Cpa1, Cpb2, Crat, Ctdsp1, Cxcl12, Cyp2e1, Cyp3a18, Cyp51, Cyp7a1, Dapk1, Dek, Dgat2, Dhrs1, Dpys, Dusp2,
Echdc2, Eci3, Ehhadh, Eif4g2, Eif5, Ephx2, Etfb, Faap24, Fads1, Fads2, Fam120a, Fasn, Fbxo7, Fbxw5, Fcna, Flna, Ftcd, Fth1, G0s2, G6pc1, Gars1, Gbe1, Gc, Gck, Ghdc,
Gk, Glod5, Glul, Gnpnat1, Gpat4, Gsta2, Gsta3, Gstt3, Haao, Hadhb, Hal, Hmg20b, Hmga2, Hnrnpm, Hp, Hpn, Hrg, Hsd17b2, Hspa5, Hspa8, Hspg2, Ibsp, Inhbe, Insig2, Itih4,
Itpa, Katnbl1, Kcna2, Khk, Pnp, Kmo, Lage3, Lamp1, Lamtor1, Ldha, Litaf, LOC100125365, LOC366772, Lrp1, Macrod1, Mag, Map2k5, Mbd3, Med1, Mfsd2a, Mgat3, Mgat4b, Mlycd, Mmp2, Mogs,
Mrpl18, Mrps5, Msrb1, Mtarc2, Myh9, Napa, Nedd4, Nlgn2, Nme3, Notch2, Npc2, Nploc4, Nudt7, Os9, Pabir1, Pah, Papss1, Pccb, Pck1, Pecr, Perp, Pex5, Pgap6, Phb2, Phlda3,
Pklr, Plac8, Plcg1, Pld2, Plekhb1, Plin3, Plpp3, Pmpca, Pmvk, Pon1, Popdc2, Ppa1, Ppif, Ppp1r3c, Ppp4r3a, Prg2, Prlr, Prodh2, Prph, Prps1, Psma5, Psmb3, Psmb7, Psmc2, Psmd13,
Psmd2, Psme1, Psme2, Pts, Pttg1ip, Puf60, Pyroxd2, Rab17, Rai14, Rarres2, Rbis, RGD1561181, RGD1564906, RGD1565157, Rida, Rmnd5a, Rnase4, Rnf10, Rpl10, Rpl12, Rpl32, Rpl39, Rps15, Rps3a, Rps6,
Rrp7a, RT1-Da, Rtcb, S100a4, S100a9, Samm50, Sar1b, Sars1, Sdhb, Selenop, Septin9, Serp1, Serpina10, Serpina3c, Serpind1, Serping1, Serpini2, Sert1, Sh2b1, Shmt2, Slc10a1, Slc22a18, Slc25a10, Slc25a20, Slc25a25,
Slc37a4, Slc38a2, Slc39a8, Slpi, Smad5, Smpd1, Snx3, Sptbn1, Srd5a1, Srrm2, Srsf11, Stac3, Stat2, Sult2a1, Sumo3, Swi5, Tacr1, Tcp1, Tln1, Tln2, Tmed7, Tmem14c, Tmem150a, Tmem176a, Tmem205,
Tmem256, Tmub1, Tnf, Tpsb2, Trnt1, Tsku, Tst, Tubb4b, Txn1, Tyrobp, Ube2l6, Ugdh, UGT1A6, Unc50, Uqcrc2, Urah, Urod, Uso1, Usp3, Vdac2, Vps51, Xpo7
